Organism: Homo sapiens
Source: Enrichr library LINCS L1000 Chem Pert
Set type: genes differentially expressed after treatment with a drug or compound
Resource: https://clue.io/

Up-regulated or higher (116):
- ELAC2 (elaC ribonuclease Z 2)
- PRCP (prolylcarboxypeptidase)
- CD3G (CD3 gamma subunit of T-cell receptor complex)
- KDM4C (lysine demethylase 4C)
- NOS2 (nitric oxide synthase 2)
- DCSTAMP (dendrocyte expressed seven transmembrane protein)
- TBC1D1 (TBC1 domain family member 1)
- NR0B1 (nuclear receptor subfamily 0 group B member 1)
- ATOSB (atos homolog B)
- COX7B (cytochrome c oxidase subunit 7B)
- GOLGA1 (golgin A1)
- COLQ (collagen like tail subunit of asymmetric acetylcholinesterase)
- TMA7 (translation machinery associated 7 homolog)
- IGFBP2 (insulin like growth factor binding protein 2)
- ARL6IP4 (ARF like GTPase 6 interacting protein 4)
- CD24 (CD24 molecule)
- ISG20 (interferon stimulated exonuclease gene 20)
- CCDC91 (coiled-coil domain containing 91)
- CLIC4 (CLIC family member 4)
- LILRB3 (leukocyte immunoglobulin like receptor B3)
- GULP1 (GULP PTB domain containing engulfment adaptor 1)
- PIN1P1 (peptidylprolyl cis/trans isomerase, NIMA-interacting 1 pseudogene 1)
- GJB3 (gap junction protein beta 3)
- NRCAM (neuronal cell adhesion molecule)
- BCKDK (branched chain keto acid dehydrogenase kinase)
- ANGEL2 (angel homolog 2)
- CHML (CHM like Rab escort protein)
- IL27RA (interleukin 27 receptor subunit alpha)
- HSPA1L (heat shock protein family A (Hsp70) member 1 like)
- CTDSP1 (CTD small phosphatase 1)
- NOX1 (NADPH oxidase 1)
- IGFBP1 (insulin like growth factor binding protein 1)
- ALDOB (aldolase, fructose-bisphosphate B)
- ITSN2 (intersectin 2)
- AP2S1 (adaptor related protein complex 2 subunit sigma 1)
- RASA1 (RAS p21 protein activator 1)
- AKR7A2 (aldo-keto reductase family 7 member A2)
- CRTAP (cartilage associated protein)
- CNOT8 (CCR4-NOT transcription complex subunit 8)
- PPIA (peptidylprolyl isomerase A)
- CNOT3 (CCR4-NOT transcription complex subunit 3)
- AURKA (aurora kinase A)
- CDKL3 (cyclin dependent kinase like 3)
- HEMK1 (HemK methyltransferase 1, mitochondrial release factors N(5)-glutamine)
- ST8SIA3 (ST8 alpha-N-acetyl-neuraminide alpha-2,8-sialyltransferase 3)
- BCL10 (BCL10 immune signaling adaptor)
- VEGFD (vascular endothelial growth factor D)
- KCTD14 (potassium channel tetramerization domain containing 14)
- DOCK6 (dedicator of cytokinesis 6)
- OGFRL1 (opioid growth factor receptor like 1)
- DECR2 (2,4-dienoyl-CoA reductase 2)
- CMAS (cytidine monophosphate N-acetylneuraminic acid synthetase)
- IFNGR1 (interferon gamma receptor 1)
- GUSB (glucuronidase beta)
- CLEC4A (C-type lectin domain family 4 member A)
- SRCAP (Snf2 related CREBBP activator protein)
- IFI44L (interferon induced protein 44 like)
- NPAS1 (neuronal PAS domain protein 1)
- EIF5A (eukaryotic translation initiation factor 5A)
- RSU1 (Ras suppressor protein 1)
- PRDM5 (PR/SET domain 5)
- ID4 (inhibitor of DNA binding 4)
- FBLN1 (fibulin 1)
- TUBB6 (tubulin beta 6 class V)
- ETV2 (ETS variant transcription factor 2)
- ABR (ABR activator of RhoGEF and GTPase)
- EPS15 (epidermal growth factor receptor pathway substrate 15)
- ERBIN (erbb2 interacting protein)
- C6orf62 (chromosome 6 open reading frame 62)
- ITPR1 (inositol 1,4,5-trisphosphate receptor type 1)
- JUN (Jun proto-oncogene, AP-1 transcription factor subunit)
- IL16 (interleukin 16)
- ALDOC (aldolase, fructose-bisphosphate C)
- PPFIBP2 (PPFIB scaffold protein 2)
- PTPRF (protein tyrosine phosphatase receptor type F)
- CLEC11A (C-type lectin domain containing 11A)
- ITGB4 (integrin subunit beta 4)
- PTPN22 (protein tyrosine phosphatase non-receptor type 22)
- LAMC3 (laminin subunit gamma 3)
- CLEC7A (C-type lectin domain containing 7A)
- TMEM97 (transmembrane protein 97)
- KCND3 (potassium voltage-gated channel subfamily D member 3)
- MFNG (MFNG O-fucosylpeptide 3-beta-N-acetylglucosaminyltransferase)
- C11orf71 (chromosome 11 open reading frame 71)
- ITGB3 (integrin subunit beta 3)
- ADRA1A (adrenoceptor alpha 1A)
- IFT81 (intraflagellar transport 81)
- AVEN (apoptosis and caspase activation inhibitor)
- KLF9 (KLF transcription factor 9)
- ADARB1 (adenosine deaminase RNA specific B1)
- NFIB (nuclear factor I B)
- OGT (O-linked N-acetylglucosamine (GlcNAc) transferase)
- CTDP1 (CTD phosphatase 1)
- AGPAT1 (1-acylglycerol-3-phosphate O-acyltransferase 1)
- ARHGAP19 (Rho GTPase activating protein 19)
- TCF12 (transcription factor 12)
- COX7A2 (cytochrome c oxidase subunit 7A2)
- ZWINT (ZW10 interacting kinetochore protein)
- EHD2 (EH domain containing 2)
- ITIH4 (inter-alpha-trypsin inhibitor heavy chain 4)
- ECH1 (enoyl-CoA hydratase 1)
- MSX1 (msh homeobox 1)
- NOTCH1 (notch receptor 1)
- GTF2E2 (general transcription factor IIE subunit 2)
- SHTN1 (shootin 1)
- CCDC59 (coiled-coil domain containing 59)
- ADAM18 (ADAM metallopeptidase domain 18)
- KLRD1 (killer cell lectin like receptor D1)
- CKB (creatine kinase B)
- HNRNPA3 (heterogeneous nuclear ribonucleoprotein A3)
- TAOK2 (TAO kinase 2)
- AGPAT2 (1-acylglycerol-3-phosphate O-acyltransferase 2)
- ADD3 (adducin 3)
- ADAMTS8 (ADAM metallopeptidase with thrombospondin type 1 motif 8)
- RGS9 (regulator of G protein signaling 9)
- NR0B2 (nuclear receptor subfamily 0 group B member 2)

Down-regulated or lower (60):
ABCA4, ADA2, ADH5, AGL, ALDH3A2, ANGPT2, AQP1, ATP2A3, BBIP1, BCAT1, BDH2, BRCA2, BRIX1, C2, CACNB1, CDC40, CENPC, CLDN7, CREBL2, CYFIP2, DDB1, DDX3X, DUSP3, EBP, EML3,
EPHA3, FAM149B1, FAT1, FOXG1, GABPB1, GABRR2, GATA3, GNPDA1, GP2, GRIN1, HEG1, HLA-DMA, HLA-DPA1, HS3ST1, HTR5A, JADE2, KIF14, MAP3K12, MTCL1, NRAS, NUS1P3, P4HTM, PLSCR3, POP4, PTPN1,
RAB27A, RECK, SCAND1, SCP2, SESN1, SH3BP5, STAT5B, TCERG1, TDRD3, ZNF586

Gene set: CPC008 A375 6H-ncgc00184830-01-10.0
